Gene list: 3d DZP
Species: Rattus norvegicus
Database: Enrichr library TG GATES 2020
Set type: genes differentially expressed in rat or human cells and tissues after a compound
Resource: https://toxico.nibiohn.go.jp/english/

Genes (227):
2610008E11Rikl, Abcc3, Abcc9, Ablim3, Acer2, Acsf2, Acsm2, Adh4, Akr7a3, Aldh1a1, Ano7, Apbb1ip, Apoa4, App, Por, Arrdc3, Tat, Atp5if1, B2m, Bdh2, Bub1, C1qa, Ca2, Ca3, Ccdc125,
Ccdc127, Ccl5, Ccna2, Ccnd1, Ccne2, Ccr5, Cd300a, Cd74, Cdkn2c, Cdkn3, Cebpb, Cenpk, Cenpw, Chd1l, Clec4a3, Clec9a, Cmc1, Coq10b, Crat, Crem, Crot, Crybg2, Crym, Csad, Csrp2,
Cst3, Ctss, Cux2, Cxcl9, Cyp3a23-3a1, Cyp4a1, Dio1, Dscc1, Dusp1, Dut, Eci1, Eif2ak3, Eif4e3, Ephx1, Esco2, Extl1, Fcer1g, Fgf1, Fgf21, Fgl2, Filip1l, Foxh1, Gcsam, Gngt2, Golm1,
Golt1a, Gpt2, Grem2, Grpel2, Gsr, Gstk1, Gsta3, Gsta4, Gstm3, Gstm4, Gstt3, Gucy1b2, Gulo, Gzma, Hacl1, Hamp, Hao2, Haus4, Hdc, Herc3, Hmmr, Hsd11b1, Hsd17b2, Hsdl2, Inhba,
Inhbc, Iqgap3, Irx1, Isyna1, Itgal, Kif22, Klf10, L3mbtl3, Lcp1, Cdk1, Lgsn, LOC100910973, LOC100911498, LOC100911506, LOC102546766, LOC500013, LOC501038, Lrg1, Ly75, Lyst, Mad2l1, Mafb, Mcm6, Me1, Melk,
Mgme1, Mgmt, Mgp, Mki67, Mnd1, Mpeg1, Mterf2, Mup4l1, MUP8, Mybl1, Naprt, Napsa, Neu2, Nfkbia, Nfkbiz, Nox4, Nusap1, Obp3, Olr59, Otud1, Otulinl, Pabpc1l2a, Pbk, Pclaf, Pde4b,
Pelo, Pik3c2g, Pklr, Plek2, Plin2, Pltp, Poteml2, Ppp2r5e, Pptc7, Prc1, Prlr, Psat1, Pyroxd2, R3hdm2, Rab20, Rab30, Racgap1, Rad51b, Rb1, Rbbp8, Rcan2, Reep6, Resp18, Rfc4, Rgs16,
Rnf6, Rogdi, Rrs1, RT1-Db1, Scd, Sesn2, Sez6, Sgk1, Skil, Slc13a4, Slc17a1, Slc17a3, Slc22a5, Slc22a8, Slc25a25, Slc26a1, Ca1, Slco1a4, Slco1a6, Slfn5, Slpi, Smc2, Smim22, Spc24, Spink1,
Sqor, Stac3, Stn1, Sult1c3, Sult1e1, Syf2, Tcf19, Tlr8, Tm7sf2, Tmem9, Top2a, Tprn, Trim36, Tubb6, Tusc3, Tyms, Ugt2a1, Ugt2b1, Ugt2b34, Ugt2b34l1, Upp1, Wfdc2, Wfdc3, Zdhhc2, Zdhhc23,
Zfp367, Zscan5b
